Organism: Mus musculus
Source: Enrichr library HDSigDB Mouse 2021
Set type: gene signatures collected for Huntington's disease research
Resource: https://www.hdinhd.org/

Genes (107):
- Ddx3y (DEAD box helicase 3, Y-linked)
- Churc1 (churchill domain containing 1)
- Ppp1cb (protein phosphatase 1 catalytic subunit beta)
- Glod4 (glyoxalase domain containing 4)
- Plekhf2 (pleckstrin homology and FYVE domain containing 2)
- Zfx (zinc finger protein X-linked)
- Irx2 (Iroquois homeobox 2)
- Sash1 (SAM and SH3 domain containing 1)
- Kdm5d (lysine demethylase 5D)
- Fermt2 (fermitin family member 2)
- Sec23b (SEC23 homolog B, COPII coat complex component)
- Crmp1 (collapsin response mediator protein 1)
- Mtmr10 (myotubularin related protein 10)
- Nhlrc2 (NHL repeat containing 2)
- Ormdl1 (ORM1-like 1 (S. cerevisiae))
- Wdr47 (WD repeat domain 47)
- Ppil4 (peptidylprolyl isomerase (cyclophilin)-like 4)
- Alg10 (ALG10 alpha-1,2-glucosyltransferase)
- Dus4l (dihydrouridine synthase 4 like)
- Usp9x (ubiquitin specific peptidase 9, X chromosome)
- Rbpj (recombination signal binding protein for immunoglobulin kappa J region)
- Rps26 (ribosomal protein S26)
- Zfp1 (zinc finger protein 1)
- Stx2 (syntaxin 2)
- Trim58 (tripartite motif-containing 58)
- Syne1 (spectrin repeat containing, nuclear envelope 1)
- Otud6b (OTU domain containing 6B)
- Polr3c (polymerase (RNA) III (DNA directed) polypeptide C)
- Septin11 (septin 11)
- Ccdc82 (coiled-coil domain containing 82)
- Bmyc (brain expressed myelocytomatosis oncogene)
- Anapc10 (anaphase promoting complex subunit 10)
- Stt3a (STT3, subunit of the oligosaccharyltransferase complex, homolog A (S. cerevisiae))
- Xpo7 (exportin 7)
- Srr (serine racemase)
- Hmg20b (high mobility group 20B)
- Med1 (mediator complex subunit 1)
- Psph (phosphoserine phosphatase)
- Styx (serine/threonine/tyrosine interaction protein)
- Zbtb8a (zinc finger and BTB domain containing 8a)
- Pls1 (plastin 1 (I-isoform))
- Suds3 (suppressor of defective silencing 3 homolog (S. cerevisiae))
- Palb2 (partner and localizer of BRCA2)
- Ddx3x (DEAD box helicase 3, X-linked)
- Klhl20 (kelch-like 20)
- Brd1 (bromodomain containing 1)
- Naprt (nicotinate phosphoribosyltransferase)
- Nsmce1 (NSE1 homolog, SMC5-SMC6 complex component)
- Gfm1 (G elongation factor, mitochondrial 1)
- Rp9 (retinitis pigmentosa 9 (human))
- Mettl21a (methyltransferase 21A, HSPA lysine)
- Tfcp2 (transcription factor CP2)
- Ppp1r2 (protein phosphatase 1, regulatory inhibitor subunit 2)
- Ankrd27 (ankyrin repeat domain 27)
- Pggt1b (protein geranylgeranyltransferase type I, beta subunit)
- Ssr3 (signal sequence receptor, gamma)
- Pex13 (peroxisomal biogenesis factor 13)
- Adipor2 (adiponectin receptor 2)
- Usp9y (ubiquitin specific peptidase 9, Y chromosome)
- Zxdb (zinc finger, X-linked, duplicated B)
- Cers6 (ceramide synthase 6)
- Gne (glucosamine (UDP-N-acetyl)-2-epimerase/N-acetylmannosamine kinase)
- Mfn1 (mitofusin 1)
- Ctnna1 (catenin alpha 1)
- Tdp2 (tyrosyl-DNA phosphodiesterase 2)
- Zfat (zinc finger and AT hook domain containing)
- Mtmr2 (myotubularin related protein 2)
- Kmt2c (lysine (K)-specific methyltransferase 2C)
- Dusp16 (dual specificity phosphatase 16)
- Reep3 (receptor accessory protein 3)
- Ubr5 (ubiquitin protein ligase E3 component n-recognin 5)
- Qrsl1 (glutaminyl-tRNA synthase (glutamine-hydrolyzing)-like 1)
- Exoc5 (exocyst complex component 5)
- Smu1 (smu-1 suppressor of mec-8 and unc-52 homolog (C. elegans))
- Zcchc10 (zinc finger, CCHC domain containing 10)
- Bdp1 (B double prime 1, subunit of RNA polymerase III transcription initiation factor IIIB)
- Impa1 (inositol (myo)-1(or 4)-monophosphatase 1)
- Hebp2 (heme binding protein 2)
- Dpf2 (double PHD fingers 2)
- Tshz3 (teashirt zinc finger family member 3)
- Cep170 (centrosomal protein 170)
- Cggbp1 (CGG triplet repeat binding protein 1)
- Srpk2 (serine/arginine-rich protein specific kinase 2)
- Phip (pleckstrin homology domain interacting protein)
- Mob4 (MOB family member 4, phocein)
- Rps4x (ribosomal protein S4, X-linked)
- Fli1 (Fli1 proto-oncogene, ETS transcription factor)
- Ppp2cb (protein phosphatase 2 (formerly 2A), catalytic subunit, beta isoform)
- Uqcrc1 (ubiquinol-cytochrome c reductase core protein 1)
- Mettl4 (methyltransferase 4, N6-adenosine)
- Itgb1 (integrin beta 1 (fibronectin receptor beta))
- Rad23b (RAD23 homolog B, nucleotide excision repair protein)
- Pkib (protein kinase inhibitor beta, cAMP dependent, testis specific)
- Eif1ax (eukaryotic translation initiation factor 1A, X-linked)
- Klc1 (kinesin light chain 1)
- Arel1 (apoptosis resistant E3 ubiquitin protein ligase 1)
- Edf1 (endothelial differentiation-related factor 1)
- Aasdhppt (aminoadipate-semialdehyde dehydrogenase-phosphopantetheinyl transferase)
- Arpp19 (cAMP-regulated phosphoprotein 19)
- Upf3a (UPF3 regulator of nonsense transcripts homolog A (yeast))
- Abhd10 (abhydrolase domain containing 10)
- Kdm5c (lysine demethylase 5C)
- Thsd4 (thrombospondin, type I, domain containing 4)
- Bax (BCL2-associated X protein)
- Tob1 (transducer of ErbB-2.1)
- Wls (wntless WNT ligand secretion mediator)
- Fxyd5 (FXYD domain-containing ion transport regulator 5)

Gene list: Genes Up-Regulated In Expression In VUB01 Vs VUB03 MPCs GSE7177
Study: GSE7177
